# ERK5-IN-2_LoVo

Organism: Homo sapiens
Source: Harmonizome dataset Tahoe Therapeutics Tahoe 100M Perturbation Atlas
Set type: drug perturbation
Association: gene-drug perturbation associations by differential expression of gene following drug perturbation
Measurement: gene expression by RNA-seq

ERK5-IN-2 perturbation in LoVo cell line (Tahoe Therapeutics)

Increased expression (100):
EEF2, ZSWIM6, EEF1A1, LMO7, EZR, ARIH1, HSP90AA1, INTS6, DSPP, CD55, PCBP2, EEF1G, RPS6, P4HA1, RPL3, HSPA8, LRRC23, PKM, ITPRID2, CATSPERB, CTBP2, SPTAN1, BNIP3L, BRD2, FRMD5,
RPS12, ESYT2, LDHA, DNAJA1, SLC12A2, P4HB, HIVEP2, MPRIP, RPS18, RIMKLB, ERO1A, LGR5, PPP1R15A, OXSR1, MYH14, MYO5B, PHLDA1, DIAPH1, PIK3R3, NAB1, NABP1, ARRDC3, PLK2, PABPC1, HSP90AB1,
GNPDA1, CFAP161, HSPH1, PDLIM5, APLP2, MCL1, RPL21, TXNIP, LOC105378220, SVIL, NFAT5, CRIM1, SRRM2, UBAP2, ASPH, FBXO11, HERC4, POLR2A, RCC1, PPARD, LOC102724023, RCOR1, WAC, SFPQ, ZCCHC7,
ERRFI1, FUS, EIF4A2, BZW2, CEACAM5, OSBPL8, EIF4G1, HNRNPDL, AEBP2, SLTM, HNRNPA1, GLS2, KRT18, TMBIM6, VEGFA, IRF1, MYO1E, PPP6R3, GOLGB1, PDZD8, MYL6, SLC38A2, RPL29, RABGEF1, TUFT1

Decreased expression (100):
- MDM2 (MDM2 proto-oncogene)
- THSD4 (thrombospondin type 1 domain containing 4)
- FLNB (filamin B)
- SLCO1B3 (solute carrier organic anion transporter family member 1B3)
- PKP2 (plakophilin 2)
- PTPRR (protein tyrosine phosphatase receptor type R)
- HSPA5 (heat shock protein family A (Hsp70) member 5)
- PRSS3 (serine protease 3)
- TXNRD1 (thioredoxin reductase 1)
- PLAC8 (placenta associated 8)
- EPS8 (EGFR pathway substrate 8, signaling adaptor)
- TRIM2 (tripartite motif containing 2)
- STAT1 (signal transducer and activator of transcription 1)
- ITGA6 (integrin subunit alpha 6)
- SHROOM3 (shroom family member 3)
- GARS1 (glycyl-tRNA synthetase 1)
- ABHD17C (abhydrolase domain containing 17C, depalmitoylase)
- TBL1XR1 (TBL1X/Y related 1)
- FOXO1 (forkhead box O1)
- PCDHB16 (protocadherin beta 16)
- MYOF (myoferlin)
- VCL (vinculin)
- PDE4D (phosphodiesterase 4D)
- P3H2 (prolyl 3-hydroxylase 2)
- PTPRK (protein tyrosine phosphatase receptor type K)
- RAD51B (RAD51 paralog B)
- KCNK1 (potassium two pore domain channel subfamily K member 1)
- MYO1D (myosin ID)
- BTBD9 (BTB domain containing 9)
- PRELID2 (PRELI domain containing 2)
- WARS1 (tryptophanyl-tRNA synthetase 1)
- UGT1A6 (UDP glucuronosyltransferase family 1 member A6)
- ITGA2 (integrin subunit alpha 2)
- FOXP1 (forkhead box P1)
- RFX3 (regulatory factor X3)
- PTPN13 (protein tyrosine phosphatase non-receptor type 13)
- PTPRG (protein tyrosine phosphatase receptor type G)
- MON2 (MON2 regulator of endosome-to-Golgi trafficking)
- TMSB10 (thymosin beta 10)
- RIGI (RNA sensor RIG-I)
- RRBP1 (ribosome binding protein 1)
- TNFRSF10B (TNF receptor superfamily member 10b)
- GFPT1 (glutamine--fructose-6-phosphate transaminase 1)
- CDC42BPA (CDC42 binding protein kinase alpha)
- SLC7A11 (solute carrier family 7 member 11)
- ETV6 (ETS variant transcription factor 6)
- TBC1D8 (TBC1 domain family member 8)
- CTNND1 (catenin delta 1)
- FAT1 (FAT atypical cadherin 1)
- RPS24 (ribosomal protein S24)
- WWC1 (WW and C2 domain containing 1)
- ETNK1 (ethanolamine kinase 1)
- BAIAP2L1 (BAR/IMD domain containing adaptor protein 2 like 1)
- PARP14 (poly(ADP-ribose) polymerase family member 14)
- RHPN2 (rhophilin Rho GTPase binding protein 2)
- ARHGAP29 (Rho GTPase activating protein 29)
- SH3RF2 (SH3 domain containing ring finger 2)
- KLF3 (KLF transcription factor 3)
- MX2 (MX dynamin like GTPase 2)
- RPLP1 (ribosomal protein lateral stalk subunit P1)
- PRAG1 (PEAK1 related, kinase-activating pseudokinase 1)
- BACE2 (beta-secretase 2)
- PPARG (peroxisome proliferator activated receptor gamma)
- EREG (epiregulin)
- TMTC2 (transmembrane O-mannosyltransferase targeting cadherins 2)
- SERPINB5 (serpin family B member 5)
- AHCYL2 (adenosylhomocysteinase like 2)
- RNF213 (ring finger protein 213)
- SH3RF1 (SH3 domain containing ring finger 1)
- NT5C2 (5'-nucleotidase, cytosolic II)
- SEPTIN10 (septin 10)
- FERMT1 (FERM domain containing kindlin 1)
- EXOC4 (exocyst complex component 4)
- ASNS (asparagine synthetase (glutamine-hydrolyzing))
- MX1 (MX dynamin like GTPase 1)
- AVL9 (AVL9 cell migration associated)
- NOS1AP (nitric oxide synthase 1 adaptor protein)
- FGD4 (FYVE, RhoGEF and PH domain containing 4)
- MKI67 (marker of proliferation Ki-67)
- MAML2 (mastermind like transcriptional coactivator 2)
- CALB1 (calbindin 1)
- BCL2L1 (BCL2 like 1)
- TRIM31 (tripartite motif containing 31)
- FHL2 (four and a half LIM domains 2)
- TMEM45B (transmembrane protein 45B)
- CXADR (CXADR cell adhesion molecule)
- VPS37B (VPS37B subunit of ESCRT-I)
- PAG1 (phosphoprotein membrane anchor with glycosphingolipid microdomains 1)
- CSTPP1 (centriolar satellite-associated tubulin polyglutamylase complex regulator 1)
- SLC35A3 (solute carrier family 35 member A3)
- SMYD3 (SET and MYND domain containing 3)
- CEP95 (centrosomal protein 95)
- RPS21 (ribosomal protein S21)
- TLN2 (talin 2)
- KLF6 (KLF transcription factor 6)
- ZFAND3 (zinc finger AN1-type containing 3)
- CLINT1 (clathrin interactor 1)
- CCPG1 (cell cycle progression 1)
- YBX3 (Y-box binding protein 3)
- NF1 (neurofibromin 1)
